# CRCGN016_MCF10A.WT.HP_24H:P11

Organism: Homo sapiens
Source: Harmonizome dataset Carcinogenome Chemical Perturbation Carcinogenicity Signatures
Set type: small molecule perturbation
Association: gene-small molecule perturbation associations by differential expression of gene following small molecule perturbation
Measurement: gene expression by L1000 assay

leucomalachite green 32.95 um perturbation at 24 h in MCF10A.WT.HP (Carcinogenome)

Increased expression (146):
MTHFD2, GLRX, CHAC1, PHGDH, AGR2, PSAT1, AARS1, MCOLN1, ASNS, WIF1, ZW10, TXNRD1, SYNGAP1, SLC3A2, TRIB3, GFPT1, HERPUD1, LOC128125814, GARS1, PCK2, ADGRG1, SQSTM1, POLD4, DDX10, CXCL2,
NARS1, WARS1, VSIG2, FYN, SARS1, CARS1, XPOT, SLC1A4, PYCR1, IGFBP1, ALAS1, HMOX1, PFDN2, EGR3, FHL2, TBPL1, CTNNA2, LYPLA1-TCEA1, MARS1, LOXL1, EIF4EBP1, FOXJ3, ATF4, CDK5RAP2, LCK,
DNAJB2, SHMT2, PYGB, CXCL5, THOC1, SLC39A14, EDEM1, TM9SF3, INHBE, ARHGEF2, IST1, IFRD1, LPGAT1, CXCL3, MAN2A1, TAF15, YARS1, CIRBP, SERPINE1, CEBPG, GRB10, CTSL, ACTR10, TARS1, TNFRSF11B,
EI24, SLC25A13, GABRB1, STC2, GSTZ1, ACAA1, CDK5RAP3, TES, LRFN4, EIF4A2, IARS1, G0S2, LECT2, LOC102724560, CHIC2, SLC7A11, EPRS1, MUTYH, ETNPPL, TXLNA, HBA1, POU2AF1, RIOK2, BAAT, AKR1C4,
FKBP14, TBC1D31, FMO3, PRR7, IQGAP2, NUCB2, ERP29, FKBP11, MZB1, EGR1, RNF103, CD247, ARL4A, UPP1, ZNF451, COMP, THYN1, TSTD1, KCMF1, SIAH2, ACTMAP, MINDY1, FAH, RAP1GAP, NCOA3,
CD55, UGT2B10, HSPA1A, DHRS7, ITPR2, LRP10, TM4SF4, GHITM, SLC39A1, HBEGF, DEPTOR, BTN1A1, GOLT1A, HMGCL, C2CD5, POGK, KYAT3, GGCT, PLIN2, CAMKMT, SNX6

Decreased expression (299):
COG7, BASP1, MSMO1, CD320, ALDOC, TCTA, UBFD1, GTPBP8, SGK1, NSDHL, SLC2A6, HMGCS1, TRAP1, INSIG1, HSD17B11, BPHL, SMNDC1, ELAC2, CDPF1, DCTN5, C1QBP, SOAT2, BZW2, NUBP2, RPS6KA1,
SNRNP25, PIERCE1, HSPB1, PAGR1, ZNHIT2, NPIPA6, GTF3C4, FDFT1, HOXA4, CD58, SLC2A9, SCNN1B, HOXA5, TNFSF10, BPIFA1, CHAD, SLC44A4, BCL7C, PRR15L, RBFOX1, CIAPIN1, TGIF2, PITX3, DCTPP1, STATH,
SMARCD3, ZNF467, TASL, ACLY, PALB2, CAND2, XPNPEP3, HTD2, CETN2, DTX2, NME5, LPAR6, CYCS, JRK, SCAND1, MSMB, SQLE, PPP4C, RPAP2, WDR77, SLC13A2, GBX1, ZNF629, CDK20, PTPRN2,
PYCR3, TIGAR, GINS3, FXYD1, ABHD11, ZNF136, CERT1, KCNC4, CLEC7A, ZMYND10, CHD9NB, DCAF16, DSN1, WNT7B, CFAP45, NLRP2B, ATP2A1, PCYT2, GGA2, TARBP1, TRMT2B, NR2F2, SH3D19, TNNI2, COQ7,
TNNT3, IDI1, AGPAT3, TNNT1, KRT13, RRAGA, HOXC4, CCNB1, GMIP, AMDHD2, JPT2, NECTIN4, METTL9, IL10RB, PIGQ, FAIM, HSD17B7, NCS1, DENND2B, MEIS1, FPGS, ESRP2, P2RY2, NYNRIN, SMG6,
PRB3, CHD3, UNKL, IFT140, TPSG1, ATRIP, GDE1, RNF2, ZBED8, ID4, CCNT1, TFEC, SCD, CPE, RPL3L, PTCH2, DDTL, NME4, MRPS7, SEMA6C, MX2, APOA4, GTF2A2, FLCN, MVD,
KCTD12, UNC119, HCFC1R1, PEG3, PTGER4, MOCS3, UBTF, NFIL3, ACACA, ARFIP2, FBXO40, HSFX2, TRMT2A, SLC28A1, GLI3, CSTA, SLC25A10, AQP3, ARHGEF16, PRH1, GYS1, UQCRFS1, COX16, CYP51A1, LYRM4,
ATP5PO, NSD1, RSPH14, ASPHD1, ATAD3A, P3H4, GMNN, REEP1, SNCG, KAT2A, EHD4, TRPM2, NDUFB7, GBP1, DBF4B, FABP5, MAP9, TSPAN1, RPL26L1, LMBR1, APOBEC3C, CHKB, A4GALT, CLN3, ZNF148,
DUOX1, GRB2, ELOVL6, RNF125, MILR1, SRD5A3, WDR5B, NLGN3, PLEKHS1, TBC1D10C, ZNF76, TMEM14B, RTP4, RNASEL, SULT1A2, HMGCR, PRICKLE3, THUMPD1, DHCR7, ARPIN-AP3S2, RSPH6A, CFAP410, STX3, IFIT2, TREM2,
VANGL1, GGA3, DEF8, ANKEF1, BRCC3, EPHA1, CAPN1, LGALS9C, ERBB2, SLC17A6, PHACTR4, DRC3, ATXN7L1, BBOF1, MYH8, TUBA1C, SNTA1, RAB1B, CXCR3, POLA2, HAPSTR1, LYRM2, CLCN1, CSNK1G2, SLC10A3,
DEAF1, ACVR2B, EPN3, CSAD, RBM14-RBM4, ENO3, TARBP2, SLC22A4, NDRG3, USP18, TAF1, POLL, CAVIN2, HIGD1B, SLC6A7, TUBA4B, DNAI1, PRRG2, HSBP1, PDLIM7, PSME3IP1, HIRIP3, PRKAR2A, CAMK2G, IFI44L,
MUC4, GINS2, CFAP46, COPS4, DNAAF8, KRT15, TMCO1, CLEC16A, HSD11B2, RSRC1, DUSP13A, ACE, ZYX, FAM3A, ARID4B, NDUFS3, GNRH2, NME6, PTDSS2, KIAA0319L, SPEF1, AP4M1, TUBA1B, SREBF1
